Organism: Homo sapiens
Source: Enrichr library Old CMAP
Set type: genes differentially expressed after treatment with a drug or compound
Resource: http://www.broadinstitute.org/cmap/

Up-regulated or higher (100):
A1CF, ACTC1, ADAMTS13, ADGRG2, ADORA1, ANGPTL2, APBB3, ARHGEF11, ARL4C, BCL6, BICDL1, C1QL1, CACNA1D, CD44, CDK20, CEMIP2, CLCA1, CRAT, CSF1, CYP17A1, CYP2A6, CYP4F12, DHODH, DMC1, DOK1,
DSPP, EDA, EGFR, EGR3, EIF5B, ENO2, ETAA1, GPC4, GPR153, GSK3A, GSTM4, H3C6, HLA-C, HLA-DPA1, IGFBP5, IL17RB, INHBA, KATNB1, KCNH1, LENEP, LZTS3, MAP4, MBOAT7, MCAM, MICAL3,
MRNIP, MRPS12, MST1R, MVK, MYBL1, MYH14, NAV2, NCAPH2, NCOR2, NDE1, NECTIN1, NEU2, NIPAL2, NKAIN1, NOS1AP, NRSN2, NUP160, PER1, PLCB3, PLXNB1, PRAMEF11, PRTN3, PSG1, RECQL5, RGS12,
RNF126P1, RNFT2, RPS6KA2, SCUBE3, SEMA3B, SIGLEC7, SIK3, SLC1A4, SLC24A3, SPN, STX7, SYT13, TAFAZZIN, TFIP11, THBS3, TJAP1, TNFRSF25, TRIB2, TRPV1, TTLL5, UBOX5, USP22, WIPI2, ZNF324, ZNF428

Down-regulated or lower (100):
- ABCC4 (ATP binding cassette subfamily C member 4 (PEL blood group))
- ACTR8 (actin related protein 8)
- ADCY6 (adenylate cyclase 6)
- AIRIM (AFG2 interacting ribosome maturation factor)
- APIP (APAF1 interacting protein)
- ARHGEF5 (Rho guanine nucleotide exchange factor 5)
- ASB8 (ankyrin repeat and SOCS box containing 8)
- BMAL2 (basic helix-loop-helix ARNT like 2)
- BPGM (bisphosphoglycerate mutase)
- BPHL (biphenyl hydrolase like)
- BTF3P12 (basic transcription factor 3 pseudogene 12)
- C10orf88 (chromosome 10 open reading frame 88)
- C11orf68 (chromosome 11 open reading frame 68)
- C21orf91 (chromosome 21 open reading frame 91)
- CCT6B (chaperonin containing TCP1 subunit 6B)
- CDK3 (cyclin dependent kinase 3)
- CEBPA (CCAAT enhancer binding protein alpha)
- CLCN5 (Cl-/H+ antiporter 5)
- CLN6 (CLN6 transmembrane ER protein)
- COBL (cordon-bleu WH2 repeat protein)
- COPS7B (COP9 signalosome subunit 7B)
- DENND4A (DENN domain containing 4A)
- DNAJB2 (DnaJ heat shock protein family (Hsp40) member B2)
- EFNA1 (ephrin A1)
- EHD3 (EH domain containing 3)
- EIF5A2 (eukaryotic translation initiation factor 5A2)
- ERN2 (endoplasmic reticulum to nucleus signaling 2)
- FAM184A (family with sequence similarity 184 member A)
- FAM86C1P (family with sequence similarity 86 member C1, pseudogene)
- FKBP10 (FKBP prolyl isomerase 10)
- FOXJ2 (forkhead box J2)
- FUZ (fuzzy planar cell polarity protein)
- FYCO1 (FYVE and coiled-coil domain autophagy adaptor 1)
- FZD2 (frizzled class receptor 2)
- GATB (glutamyl-tRNA amidotransferase subunit B)
- GCHFR (GTP cyclohydrolase I feedback regulator)
- GINS4 (GINS complex subunit 4)
- GPR87 (G protein-coupled receptor 87)
- GPRC5C (G protein-coupled receptor class C group 5 member C)
- GRAMD4 (GRAM domain containing 4)
- H1-4 (H1.4 linker histone, cluster member)
- H2AC13 (H2A clustered histone 13)
- HDAC4 (histone deacetylase 4)
- HLA-J (major histocompatibility complex, class I, J (pseudogene))
- HSPBAP1 (HSPB1 associated protein 1)
- IL4R (interleukin 4 receptor)
- IP6K2 (inositol hexakisphosphate kinase 2)
- KAT2A (lysine acetyltransferase 2A)
- KATNBL1 (katanin regulatory subunit B1 like 1)
- KRABD4 (KRAB domain containing 4)
- LIMA1 (LIM domain and actin binding 1)
- LOC100292959
- LOC171220
- LOC51152
- LRRC8E (leucine rich repeat containing 8 VRAC subunit E)
- LYPD1 (LY6/PLAUR domain containing 1)
- MANBA (mannosidase beta)
- MAP3K5 (mitogen-activated protein kinase kinase kinase 5)
- METTL16 (methyltransferase 16, RNA N6-adenosine)
- METTL25B (methyltransferase like 25B)
- MICALL2 (MICAL like 2)
- MON1B (MON1 vesicular trafficking associated B)
- NPL (N-acetylneuraminate pyruvate lyase)
- OSMR (oncostatin M receptor)
- PKIA (cAMP-dependent protein kinase inhibitor alpha)
- PPP1R3C (protein phosphatase 1 regulatory subunit 3C)
- PRKD3 (protein kinase D3)
- PRRG1 (proline rich and Gla domain 1)
- PRSS8 (serine protease 8)
- PTK6 (protein tyrosine kinase 6)
- RNASEL (ribonuclease L)
- RPAP1 (RNA polymerase II associated protein 1)
- RPL13P5 (ribosomal protein L13 pseudogene 5)
- SCAMP5 (secretory carrier membrane protein 5)
- SERTAD3 (SERTA domain containing 3)
- SIRT6 (sirtuin 6)
- SPINK4 (serine peptidase inhibitor Kazal type 4)
- STAG3L1 (STAG3 cohesin complex component like 1 (pseudogene))
- STAG3L4 (STAG3 cohesin complex component like 4 (pseudogene))
- SUV39H2 (SUV39H2 histone lysine methyltransferase)
- THRAP3 (thyroid hormone receptor associated protein 3)
- TMUB2 (transmembrane and ubiquitin like domain containing 2)
- TNS3 (tensin 3)
- TPCN1 (two pore segment channel 1)
- TRAF2 (TNF receptor associated factor 2)
- TRAF5 (TNF receptor associated factor 5)
- TUBA3C (tubulin alpha 3c)
- TWF2 (twinfilin actin binding protein 2)
- TWSG1 (twisted gastrulation BMP signaling modulator 1)
- USB1 (U6 snRNA biogenesis phosphodiesterase 1)
- USP18 (ubiquitin specific peptidase 18)
- VASP (vasodilator stimulated phosphoprotein)
- VEGFC (vascular endothelial growth factor C)
- WDR18 (WD repeat domain 18)
- ZFYVE16 (zinc finger FYVE-type containing 16)
- ZMYM1 (zinc finger MYM-type containing 1)
- ZNF141 (zinc finger protein 141)
- ZNF510 (zinc finger protein 510)
- ZNF675 (zinc finger protein 675)
- ZNF701 (zinc finger protein 701)

Gene list: noretynodrel-7471
